# BRD-K66876909_linezolid_A549_6.0_h_10.0_um

Organism: Homo sapiens
Source: Harmonizome dataset LINCS L1000 CMAP Signatures of Differentially Expressed Genes for Small Molecules
Set type: small molecule perturbation
Association: gene-small molecule associations by differential expression of gene following small molecule perturbation
Measurement: gene expression by L1000 assay

Increased expression (58):
ACSL1, GADD45B, NFKBIA, ACACB, IGL, PDLIM1, TMEM97, MAOA, CRYBG1, PRKAR2B, PPP1R1A, KLF2, PCOLCE2, TRIM2, NOL3, CAV1, SRD5A1, IGHM, CAV2, S100A8, CFD, RGS2, HLA-E, MECOM, SERPINE1,
ZFP36, SPINK1, TSC22D3, CPM, RGS5, 1060P11.3, FHL1, MFAP5, PAM, SLPI, ALOX15B, GADD45A, CFH, KHDRBS3, SNX7, IQGAP1, DPT, LPL, SYNM, LPIN1, EFEMP1, CD24, ZBTB16, IFITM1, CRIP1,
FKBP5, PPP1R3C, MAPT, CEBPD, CRISPLD2, MAOB, ZFAND5, SULT1C2

Decreased expression (61):
- NR4A2 (nuclear receptor subfamily 4 group A member 2)
- SELL (selectin L)
- CCNE2 (cyclin E2)
- DDX10 (DEAD-box helicase 10)
- COLEC12 (collectin subfamily member 12)
- TFF3 (trefoil factor 3)
- TGFBI (transforming growth factor beta induced)
- IGFBP3 (insulin like growth factor binding protein 3)
- CHST1 (carbohydrate sulfotransferase 1)
- GBP1 (guanylate binding protein 1)
- PHLDA1 (pleckstrin homology like domain family A member 1)
- WNT5A (Wnt family member 5A)
- FOSL1 (FOS like 1, AP-1 transcription factor subunit)
- COL1A1 (collagen type I alpha 1 chain)
- ID2 (inhibitor of DNA binding 2)
- SMAD3 (SMAD family member 3)
- CEACAM5 (CEA cell adhesion molecule 5)
- SLC7A11 (solute carrier family 7 member 11)
- CXCL12 (C-X-C motif chemokine ligand 12)
- MAF (MAF bZIP transcription factor)
- TMEM158 (transmembrane protein 158)
- ITPRID2 (ITPR interacting domain containing 2)
- PRR7 (proline rich 7, synaptic)
- SPON1 (spondin 1)
- IER3 (immediate early response 3)
- SATB2 (SATB homeobox 2)
- DUSP4 (dual specificity phosphatase 4)
- MYCL (MYCL proto-oncogene, bHLH transcription factor)
- LEF1 (lymphoid enhancer binding factor 1)
- MID1 (midline 1)
- CLU (clusterin)
- CXCL8 (C-X-C motif chemokine ligand 8)
- MAGEA3 (MAGE family member A3)
- PDE4B (phosphodiesterase 4B)
- RAP1GAP (RAP1 GTPase activating protein)
- SERPINE2 (serpin family E member 2)
- MARCKS (myristoylated alanine rich protein kinase C substrate)
- PON2 (paraoxonase 2)
- TOX3 (TOX high mobility group box family member 3)
- EREG (epiregulin)
- NAV3 (neuron navigator 3)
- RELB (RELB proto-oncogene, NF-kB subunit)
- RRP12 (ribosomal RNA processing 12 homolog)
- TNFRSF11B (TNF receptor superfamily member 11b)
- HSPA4 (heat shock protein family A (Hsp70) member 4)
- LXN (latexin)
- HMOX1 (heme oxygenase 1)
- FBXL12 (F-box and leucine rich repeat protein 12)
- PPIF (peptidylprolyl isomerase F)
- PRKCSH (PRKCSH beta subunit of glucosidase II)
- CCL2 (C-C motif chemokine ligand 2)
- MMP12 (matrix metallopeptidase 12)
- CCL8 (C-C motif chemokine ligand 8)
- NR1H2 (nuclear receptor subfamily 1 group H member 2)
- KCNJ2 (potassium inwardly rectifying channel subfamily J member 2)
- QPCT (glutaminyl-peptide cyclotransferase)
- ID4 (inhibitor of DNA binding 4)
- KLK6 (kallikrein related peptidase 6)
- PTGS2 (prostaglandin-endoperoxide synthase 2)
- EPHX1 (epoxide hydrolase 1)
- EGR3 (early growth response 3)
